Gene list: Bromopyruvic acid
Species: Homo sapiens
Database: Harmonizome dataset DeepCoverMOA Drug Mechanisms of Action
Link: https://pubchem.ncbi.nlm.nih.gov/compound/70684
Set type: drug perturbation
Association: gene-small molecule associations by differential expression of gene following small molecule perturbation
Measurement: protein expression by mass spectrometry

High expression (99):
SMCHD1, SPTBN4, HMOX1, RPL31, UBXN2B, CKS1B, FKBP1A, CYP4F11, TPM4, SRXN1, ADARB1, TXNRD1, DDX46, MYH7B, GDPD1, TAX1BP3, GSKIP, INO80D, BHLHA15, USP43, GSR, UPP1, NFE2L2, GCLM, PYGO2,
NQO1, SLC7A11, ZYX, GPX1, SPPL2B, FTL, HECW1, GCLC, FBXO34, HLA-C, KIF21A, SERPINE1, DDX60L, UBE2E2, PRG4, CDC26, MDM2, SKA3, SH3BGRL2, SELENOH, ARHGEF40, BUD23, EEF1A1, RPL11, SAMD12,
MON1B, RPL37, BAG3, BRCA2, ATP7B, PRKD2, C1orf52, RAMAC, GDF15, UBAP1, DOLPP1, CECR2, ISCU, MAGEE1, TPM3, ZFHX3, INPP4A, MYADM, CTSC, FOSB, FOXO1, NUP43, HSPE1, RNF13, KIAA0930,
SNRPC, COQ10B, GPAT3, BCL9, EMC10, RPS27A, SVBP, GMDS, LCP1, UBXN1, GAB1, SPATA2L, MICAL2, GDE1, TGS1, NDUFAF3, VAV1, STX1A, WTAP, EID2, NAV3, NES, ALAS1, MCMBP

Low expression (99):
ACTBL2 GSTZ1 SLC3A2 MLXIPL FSIP2 ZNF165 METAP1 RBMX RBL2 SEL1L3 ZNF286B CNTNAP1 RPE H1-3 ZNF581 CDC42EP3 FAM120B NENF ARHGAP42 TRAM1 SQSTM1 TSN TIMM17B NDUFAB1 NADSYN1
UBA6 CTDNEP1 IQCB1 BPTF PXMP2 IFITM3 CRELD1 SNRPD3 AHSA1 FBXO46 PIP4K2C VRK1 DNPEP JMJD8 NAF1 DENND4A SUMO1 CKB BBS2 FBXL2 ADGRL1 NFIB OGFOD3 ERG28 DHRS2
SMTN VAMP8 PCBP2 ADCY6 HEXIM1 MACROH2A2 AP2A2 MTCH2 DBR1 SLC71A2 DOP1A CD63 CALHM2 WDTC1 CDC5L ATXN7L3 PSMD11 ORC3 POLRMT NFKB1 PYCR3 H2BC26 SEPTIN7 HOXA9 TXNDC9
DMWD CLK4 LRRC45 KAT5 ALDOC TEAD2 ATP5F1C FBXO17 RBM25 HEXD STARD10 U2AF2 COPA ACTR1B PPP3CA SIVA1 RTL8C SPR HELQ CTTN MRFAP1 NPRL2 DEAF1 LIPE
